# Bromodichloromethane-430 mg/kg in CMC-Rat-Kidney-5d

Organism: Rattus norvegicus
Source: Enrichr library DrugMatrix
Set type: genes differentially expressed in rat or human cells and tissues after a compound
Resource: https://ntp.niehs.nih.gov/drugmatrix/

Up-regulated or higher (306):
P4hb, Nnt, Mrpl16, G3bp2, Fth1, Hao2, Nop53, Cdc50a, Psma1, Eef1g, Cln6, Rpl23, G0s2, Serf2, Pdk2, Oxa1l, Timm23, Cubn, Rpl10a, Nipsnap1, Plekhb2, Rpl6, Psmd4, Cd63, Cuta,
Wls, Agtrap, Slc37a4, Srm, Tor1aip1, Mrps12, Pgk1, Mrpl15, Snx3, Gstp1, Hmgn1, Klf9, Tagln2, Mgp, Dohh, Slc7a9, Rpl21, Prpsap2, Nedd4, Ctdsp1, Ndufb11, Rpl32, Scoc, Jade1, Mpp1,
Kdelr1, Cyp4a8, Rps15, Tmem205, Rpl10, Minpp1, Dnajc3, Gars1, Ltap1, Rps8, Echs1, Dnaja2, Rab5if, Gramd1b, Sephs2, Cox5a, Ltbp4, Akr1b15, Psmd3, Rad23b, Slc48a1, Eef1b2, Ube2b, Copg1, Nme2,
Perp, Trim28, Rpp14, Pgrmc1, Jagn1, Ntmt1, Arl6ip5, Sec11a, Rnf181, Fam76a, Hprt1, Sars1, Bmp4, Cyp2e1, Slc3a2, Idh3g, Plac8, Abcc2, Pck1, Oser1, Slc25a33, LOC100125365, Ncln, Mrpl9, Vkorc1,
Chmp5, Ppp1r1b, Cnot8, Stard10, Arrdc1, Srsf5, Myh9, Rps20, Emc10, Slc4a4, Slc25a3, Ube2j2, C17h6orf62-ps1, Cdo1, Pabir1, Galm, Wdfy1, Ren, Cnpy3, Ugt2b7, Chd1l, Ybx3, Atp1b1, Comt, Hnrnpa1,
Slc27a2, Plpbp, Maf1, Cpt1a, Gclm, Rexo2, Ninj1, Odc1, Ppp1ca, Acadl, Hadhb, Ugp2, Kti12, Calb1, Rps19, Use1, Rps6, Stradb, Uhrf2, Popdc2, Tmed9, LOC120102456, Hcfc1r1, Kcna2, Atp5mc1,
Shmt2, Ctsl, Slc6a8, Unc5a, Rps17, Folr1, Serp1, Ivns1abp, Lhpp, Rpl12, Creg1, Fhl1, Fkbp5, Rack1, Gpat4, Ifrd2, Rpl39, Uqcrc2, Taldo1, RGD1563521, Slc22a12, Gclc, Coa5, Eps8, Cltc,
Acads, Emc3, Gstt3, Hoga1, Psma6, Selenbp1, Npm1, Atp6v0b, Dnpep, Pecr, Usp2, Ak4, Nr1d2, Gnpnat1, Snx33, Sdhb, Ei24, Rps5, Stard7, Atp6v1c1, Araf, Vmp1, Csrp1, Guk1, Zfyve21,
Slc2a2, Pck2, Canx, Arf4, Rhoa, Uso1, Rbbp7, Mrpl17, Gabarap, S100a16, Ndufs7, Scamp4, Fkbp11, Plbd2, Gpx2, Ndufb5, Phb2, Nherf1, Apoe, Gpnmb, Msrb1, G6pd, Ccng1, Gatm, Babam2,
Khk, Ctbp1, Smim14, Ssr2, Bsg, Tmed2, Pfdn1, Ephx1, RGD1561181, Timm13, Mif, Arid2, Nr0b2, Rps10, Uap1l1, Pttg1ip, Rnf10, Csde1, Ppp2ca, C1qbp, Rpl29, Ltv1, Slc25a10, Tnfsf12, Cisd1,
Exosc5, Dazap1, Tmed10, Hpn, Spp1, Igfbp3, Slc38a3, Asns, Cldn7, Tmem147, Ndfip1, Rab11b, Rnf5, Tns1, Igfbp2, Pef1, Eif3g, Tmbim6, Dcn, Lamtor2, Slco1a8, Stmn1, Sgta, Cnn3, Rnf128,
Gstm1, Wars1, Gdi2, Cox7a2l, Mrps7, Tpt1, Abcc4, Eci3, Prodh1, Pxmp4, Atp5mc2, Vegfa, Glyatl2, Micos10, Ldhb, Lamtor1, Cmpk1, Gsta2, Grhpr, Litaf, Chchd3, Rpsa, Mrps18b, Ahcy, Lyplal1,
Slc66a2, Btf3, Snx5, Rps7-ps20, Sult1c2a, Rps3a

Down-regulated or lower (294):
Abhd17c, Acaa2, Acadm, Acsm2, Acss2, Acta2, Acy1, Acyp1, Adora3, Agxt2, Aifm1, Akr1a1, Akr7a3, Alas2, Amfr, Ankib1, Ankrd13c, Anpep, Anxa1, Apcs, Arl2bp, Aspa, Atp5f1a, Atp5mc3, Atp5mf,
Atp5po, Atp6ap2, Atp6v1a, Atrnl1, Bbs2, Bckdhb, Bkgd, Bmal1, Bnip3l, Bpnt1, Bri3, Btg2, C18h18orf32, C1galt1c1, Calm2, Calm3, Calml4, Cbs, Ccn2, Cd74, Cdh1, Cdkn1c, Cela1, Ces1c, Cggbp1,
Churc1, Ciapin1, Cidea, Clcnka, Clic2, Clk4, Cltrn, Cmbl, Cndp1, Cog2, Col6a3, Commd8, Cops2, Cops9, Copz1, Cox7b, Cpeb4, Cryab, Crym, Cx3cl1, Cxcl12, Cycs, Dao, Dcxr, Ddc,
Defb1, Depp1, Dgkg, Dio1, Dlc1, Dpp4, Dpp7, Dpys, Echdc1, Ehd1, Eif4g2, Enpep, Esd, Espn, Faap24, Fabp4, Fahd1, Fam91a1, Fbln5, Fbp1, Fh, Flna, Fmc1, Furin, Fxyd2,
G6pc1, Gadd45a, Galnt11, Gc, Ggh, Glod5, Glul, Gpm6a, Gpx3, Gsta3, Gucy1b2, Hadh, Hbs1l, HIST1H4B, Hk1, Hmgn3, Hnmt, Hnrnpm, Hrg, Hsd11b2, Hspa4, Hspa5, Hspe1, Iah1, Ibsp,
Ifrd1, Igfbp5, Igsf11, Immt, Inmt, Ipmk, Irf2bpl, Jun, Kank1, Kdelr2, Kifc1, Pnp, Kmo, Krt7, Lamp1, Ldha, Ldhal1, Ldhd, LOC103690178, LOC302085, LOC690109, Lrp2, Maf, Mal2, Manba,
Map4k3, Marcks, Mccc1, Mcee, Mdh1, Mdh2, Mpc1, Mpst, Mrfap1, Mrpl41, Msmo1, Mtarc2, Mtmr11, Mxd4, Nat8f3, Ncbp1, Ndrg1, Ndufa5, Ndufb8, Ndufv2, Nedd8, Nek7, Nid2, Nit1, Nit2,
Nlgn2, Nptxr, Nrep, Osbpl9, Ostf1, Pan3, Park7, Pcca, Pcolce, Pdia3, Per1, Pgam1, Pias1, Pitpnb, Pklr, Plod2, Plpp3, Pnrc1, Pole4, Ppfibp1, Ppp1r1a, Ppp3ca, Prkra, Prlr, Proc,
Prph, Psma2, Psmb3, Psmd2, Psme1, Psph, Ptcd3, Pth2r, Pts, Pyroxd2, Rab17, Ran, Rbp1, Retsat, RGD1565157, Rida, Rin2, Rnpep, Rps11, Rufy1, S100a1, S100a4, Samm50, Sar1b, Sat2,
Scnm1, Scp2, Scrn2, Sdhd, Selenop, Sert1, Sfrp2, Shisa5, Skap2, Slc17a5, Slc22a18, Slc22a2, Slc25a25, Slc25a30, Slc25a4, Slc35b3, Slc38a2, Slc39a8, Slc3a1, Slc45a3, Slc6a12, Slc7a12, Slc9a6, Slco1a1, Smad5,
Snn, Snw1, Sod1, Sostdc1, Sparc, Spp2, Sptbn1, Srrm2, St3gal6, Sub1, Tacr1, Tbca, Tff3, Tgm2, Thnsl2, Timm10b, Tmem14c, Tmem175, Tmem204, Tmem252, Tmem256, Tmem50a, Tmem50b, Tmlhe, Tob2,
Tpcn1, Trpc4ap, Tsc22d1, Tspan8, Txn1, Txnip, Ucp1, Upb1, Uqcrh, Urod, Vdac2, Vdac3, Washc3, Xpo7, Xylb, Ypel3, Zeb1, Zfp36, Zfp36l1
